Set: QL-X-138
Species: Homo sapiens
Database: Enrichr library LINCS L1000 Chem Pert Consensus Sigs
Set type: genes differentially expressed after treatment with a drug or compound
Resource: https://maayanlab.cloud/sigcom-lincs/#/Download

Up-regulated or higher (240):
ABCA1 SCGB1D2 CCN2 ZNF451 TFPI2 ATF3 REV3L POLD4 CDK1 NOTCH2NLA LIF ESR1 PSMG2 RPS27L LGALS3 IRS2 PYROXD1 PDGFC RND3 RASA1 NR3C1 KLF7 RASGRP1 KRT7 CLK4
AHNAK MARCKS KLF6 CD200 SPRY1 EGR2 SMAD3 ZBTB38 DKK1 SRSF11 KIF23 SYF2 MET RRAS2 TUT7 SCAF8 EPS8 NEK2 BACH1 SORBS2 TXNIP HBP1 EMP1 EFNA1 CCN1
MYBL1 ARID5B GALC NR1D2 EGR1 SNAP25 NBR1 NUSAP1 DCLK1 LETMD1 TPSAB1 ANKRA2 ASPM ID4 PPIE MYC CDKN1B SPDL1 KRCC1 DLC1 KAT6A GAS7 UBE2C RESF1 HMGB2
SCGB2A2 DDB2 CENPU GPX4 ING3 PAN2 KAT6B ZNF302 DUSP6 GADD45B ATRAID BET1 IGF1R DLGAP5 YTHDC1 TIPARP ADRB2 FGF13 CENPF VEGFC HMMR AKT3 TTC17 BAZ2B FNTA
ANGEL2 DPM3 NAV2 PLCB4 ATP8A1 CCNB2 EGR3 PLAT SFRP1 BTG1 IGF1 TACSTD2 IRS1 JMJD1C RPL36 PTCH1 NDC80 CHIC2 PTTG1 CRIP1 F3 HES1 WEE1 APOD CHD9
HDAC9 CDC42EP3 FOSL1 SPG11 SWAP70 KIF20A FHL2 KIF14 DDX60 CASC3 PLK1 MBNL2 SMCHD1 KLF10 CDC20 NEDD9 KMT5B AOX1 RBM47 RNMT LY75 TRMT5 CCNG2 TMSB15A ZNF185
AMOTL2 RBKS MGLL ZC3H11A PEG3 AMIGO2 FAS MYOF TMPRSS3 CDK7 C2CD5 ZC3H4 TSC22D1 LXN DNMBP TPSB2 ARID4B OARD1 F2RL1 CAV1 SOX11 CBLB TCF12 CEP68 NCOA2
CD55 HNRNPH3 PIGP UXT DAAM1 NBPF10 CYTH1 IMPDH2 CNTRL PHF3 DUSP4 GADD45A FOXO3 CSGALNACT1 PBX1 TFPI GABRP APOBEC3B HJURP TBC1D15 CIRBP SERPINB2 ARHGAP29 RB1CC1 TM4SF1
PUM2 TTK SERPINE1 TOP2A GCC2 MYO5C GEM TNIP1 SIRT1 PPP2R3C CEP170 HMGCL KIF18A CITED2 HNRNPA1 CEBPZ BRD8 ATF1 CREBBP CENPE TGIF1 TIMM9 CEBPD ZNF217 IER3
EFEMP1 PNRC1 KYNU JADE2 WDR45 IER2 STAG2 PTBP2 MSLN KLHDC2 NT5E SAV1 PCMTD2 USP1 AREG

Down-regulated or lower (242):
AACS, ABCG2, ACACA, ACAT2, ACKR3, ACLY, ACOT7, ACOX1, ACSL3, AEBP1, AGT, AK1, AK4, AKR1B10, AKR1C1, AKR1C2, AKR1C3, ALDH18A1, ALDOA, ALDOC, AMD1, AMPD2, AOC1, ARG2, ARMCX3,
ASNS, ASS1, ATP6V0E2, B4GAT1, BAG2, BAG3, BCAT1, BEX3, C1QA, CA2, CACYBP, CAPG, CBR1, CBS, CCDC86, CCND3, CD53, CDC25A, CDK2AP1, CEACAM1, CETN2, CFH, CHAC1, CHEK2, CHORDC1,
CHP1, CHST11, CLTB, COL4A5, COL5A1, CRYAB, CSTA, CTSK, CTSZ, CYB5A, CYP51A1, DBN1, DCTPP1, DCUN1D4, DDIT4, DGAT1, DHCR24, DHCR7, DNAJA1, DNAJB1, DUSP3, EAF2, EBP, EGLN3, EIF2S3,
EIF4EBP1, ELOVL6, ENO2, ERO1A, EVL, FABP5, FADS1, FADS2, FAH, FAM162A, FASN, FDFT1, FDPS, FGFR3, FHL1, FKBP14, GAS2L1, GATAD2A, GDE1, GJA1, GLO1, GMDS, GPI, GSR, GSTM3,
GTF2E2, GUCY1A1, HACD3, HAMP, HILPDA, HK2, HMGCS1, HNRNPAB, HSP90AA1, HSPA1A, HSPA2, HSPA5, HSPA6, HSPA8, HSPB1, HSPB8, HSPD1, HSPE1, HSPH1, IDH3A, IDI1, IFI6, IL1RN, INSIG1, ITM2C,
JMJD6, KDELR3, KPNA2, KRT13, KRT16, L1CAM, LAPTM4B, LCP1, LIPA, LRP8, LRRC59, LSS, LTBP1, LTBP3, MAGEA3, MAGEA6, MAP1A, MCUR1, ME1, MLLT11, MMP12, MSMO1, MTHFD2, MXRA7, MYBL2,
NACC2, NADSYN1, NAT1, NQO2, NSMF, NT5DC2, P4HA1, P4HA2, PCOLCE2, PCYOX1, PDXK, PFN2, PGAM1, PGK1, PHGDH, PI3, PIR, PJA1, PKM, PLBD1, PLCB3, PLEKHB1, PLOD2, PNP, POGLUT2,
PPP1R3C, PRAME, PRDX1, PRKAR2B, PRR5, PSAT1, PSCA, PSMD1, PYCR1, QPRT, RAB11FIP1, RANBP1, RGS1, RGS2, RHCG, RPS6KA1, RTL8C, SC5D, SCARB1, SCD, SDC2, SEL1L3, SELENOT, SERPINB3, SERPINH1,
SH3TC1, SLC16A1, SLC2A5, SLC31A1, SLC39A14, SLC39A4, SLC4A4, SLC6A8, SLC7A5, SMCO4, SORD, SPINK1, SPP1, SPRR3, SQLE, SRPRB, SSB, SSR1, SST, STIP1, STT3A, SUMO3, TBC1D16, TF, TFDP1,
TFRC, TMEM14A, TMEM164, TMEM45A, TMEM47, TMEM97, TPM4, TPST2, TSLIG3A, TSPAN13, TUBB2A, TUBG1, UCHL3, UNC13B, USP46, WFDC1, XPOT
